Organism: Homo sapiens
Source: Harmonizome dataset Carcinogenome Chemical Perturbation Carcinogenicity Signatures
Set type: small molecule perturbation
Association: gene-small molecule perturbation associations by differential expression of gene following small molecule perturbation
Measurement: gene expression by L1000 assay

Increased expression (51):
C2CD2 ADGRE5 TIPARP HBB PSMD10 APBB2 MSRA ATP11B CDK7 MINDY1 CAPN1 SLC75A1 PCBD1 COX7A2 CNRIP1 JAM3 COX5B PPIF CGRRF1 SNRNP27 ZNF586 EZH2 NXT2 NDUFV2 HEBP2
SASH1 HERC1 PYGL TNFSF9 ZNF134 STAT4 SLC1A3 PPIC RHOA MPC2 RELB AKT1 MKNK1 ZDHHC6 EXTL2 FAM124B USP6 GTF2A2 TMEM126B CIAO2B TRAPPC2L ZNF587 MED24 PELI2 NSF
VPS8

Decreased expression (59):
HAT1 SMNDC1 KRT14 RXYLT1 KDM3A NSDHL SLC35F2 REEP5 SCYL3 CLTB TRAPPC3 AGO1 OAT SF3A3 PCCB MAP7D1 KLHL27 SLC22A8 PRODH2 CDCA8 MYBL2 MEAF6 MSMO1 MSN AMPD2
ITGAV UBE2E3 HIF1A TNFRSF12A EVI5 IL4R BCAS3 PMS2 FBXO21 KIF1A RNF44 PCSK1N EEF2KMT AGBL5 TULP3 DKC1 SAP30L PHC2 ZNF652 FAIM SOX9 NUDT18 ADAT1 CETN2 MTFR1
PAPSS2 ZNF148 OXLD1 KRT23 F8A2 UBQLN2 CCT6B UGT2B28 ATIC

Set: CRCGN017_MCF10A.TP53.M_24H:P23
benzo[k]fluoranthene 33.66 um perturbation at 24 h in MCF10A.TP53.M (Carcinogenome)
